Gene list: CB-88-LG34_1uM
Species: Homo sapiens
Database: Harmonizome dataset NIBR DRUG-seq U2OS MoA Box Gene Expression Profiles
Description: Dose=1uM, Bix-01294, EHMT1/2;DNA Methyltransferase (DNMT) Inhibitors;Histone-lysine N-methyltransferase, H3 lysine-9 specific 3 (EHMT2.  G9a) Inhibitors targeting EHMT2, EHMT1 (Novartis, 25150857)
Link: https://pubchem.ncbi.nlm.nih.gov/compound/25150857
Set type: drug perturbation
Association: gene-drug perturbation associations by differential expression of gene following drug perturbation
Measurement: gene expression by RNA-seq

Increased expression (9):
MRPL37 CCT7 NONO APRT THOC5 DDTL BLVRB TIMM44 GPSM1

Decreased expression (4):
DR1 ANTXR1 RCCD1 JPT1
